Gene set: BA-39-OX47_10uM
Species: Homo sapiens
Database: Harmonizome dataset NIBR DRUG-seq U2OS MoA Box Gene Expression Profiles
Description: Dose=10uM, N-[(3S)-3-[benzoyl(methyl)amino]-4-phenylbutyl]isoquinoline-3-carboxamide (Novartis, 59475208)
Link: https://pubchem.ncbi.nlm.nih.gov/compound/59475208
Set type: drug perturbation
Association: gene-drug perturbation associations by differential expression of gene following drug perturbation
Measurement: gene expression by RNA-seq

Increased expression (3):
UBA1, LGALS3BP, CORO1C

Decreased expression (8):
MFAP1, SGCB, ARPP19, PPFIBP1, POFUT2, MED4, MSMO1, FLYWCH2
